# Cinacalcet_A-172

Organism: Homo sapiens
Source: Harmonizome dataset Tahoe Therapeutics Tahoe 100M Perturbation Atlas
Set type: drug perturbation
Association: gene-drug perturbation associations by differential expression of gene following drug perturbation
Measurement: gene expression by RNA-seq

Cinacalcet perturbation in A-172 cell line (Tahoe Therapeutics)

Increased expression (100):
GAPDH, DCBLD2, ABCA1, LOXL2, UBC, DLG1, KCNMA1, FNDC3B, CD44, FBN1, DPYSL3, RHOBTB3, PLAT, COL1A2, SBF2, OPTN, SPARC, HIP1, WDFY1, GPC6, MBNL2, ELL2, AKT3, IQGAP1, APP,
CD109, GOLGA4, PICALM, ADAM19, OGA, RTN4, MINDY2, MB21D2, SSBP2, ESYT2, ARRDC3, SMG1, PALM2AKAP2, FNIP1, SLC6A6, PHC3, COL3A1, HELZ, FNBP1L, SLC22A23, SEPTIN9, P4HA1, CNNM2, BACE2, EIF1,
UBAP1, FLNB, SKIC3, STAT3, ITCH, XPO1, SETD5, NBAS, TMOD1, GLS2, PHLDA1, DCAF6, CTSB, FCHSD2, NGLY1, ITGB1, VPS13C, NAV2, TFDP2, SH3BP5, STC1, MBOAT2, RNMT, DPYSL2, ZBTB7C,
KIAA1217, POLR2A, UBE2E1, DTNA, NR3C1, ATXN1, AGPAT5, C1D, SEPTIN2, SNX9, KLF7, NPEPPS, AKAP9, FTH1, C1GALT1, ATP2C1, YME1L1, STK10, ITSN2, ZNF654, FBXL2, THBS2, PIAS1, RNF24, MTSS1

Decreased expression (100):
- ADAMTS6 (ADAM metallopeptidase with thrombospondin type 1 motif 6)
- IGFBP3 (insulin like growth factor binding protein 3)
- AKAP12 (A-kinase anchoring protein 12)
- KCNQ5 (potassium voltage-gated channel subfamily Q member 5)
- COL5A1 (collagen type V alpha 1 chain)
- TMSB10 (thymosin beta 10)
- CDH13 (cadherin 13)
- HSPA5 (heat shock protein family A (Hsp70) member 5)
- FN1 (fibronectin 1)
- ZC3HAV1 (zinc finger CCCH-type containing, antiviral 1)
- CACNA2D3 (calcium voltage-gated channel auxiliary subunit alpha2delta 3)
- AHNAK (AHNAK nucleoprotein)
- MAP1B (microtubule associated protein 1B)
- RIGI (RNA sensor RIG-I)
- NAV1 (neuron navigator 1)
- SAMD9 (sterile alpha motif domain containing 9)
- PTMA (prothymosin alpha)
- RSAD2 (radical S-adenosyl methionine domain containing 2)
- MX2 (MX dynamin like GTPase 2)
- ABI3BP (ABI family member 3 binding protein)
- COL8A1 (collagen type VIII alpha 1 chain)
- TRIO (trio Rho guanine nucleotide exchange factor)
- HSP90B1 (heat shock protein 90 beta family member 1)
- IFIT3 (interferon induced protein with tetratricopeptide repeats 3)
- EGFR (epidermal growth factor receptor)
- IFIT2 (interferon induced protein with tetratricopeptide repeats 2)
- PODXL (podocalyxin like)
- LMNA (lamin A/C)
- PDE4D (phosphodiesterase 4D)
- POTEF (POTE ankyrin domain family member F)
- DCLK2 (doublecortin like kinase 2)
- MEIS2 (Meis homeobox 2)
- EXT1 (exostosin glycosyltransferase 1)
- ASPH (aspartate beta-hydroxylase)
- TPM4 (tropomyosin 4)
- RPS6KC1 (ribosomal protein S6 kinase C1)
- VIM (vimentin)
- CANX (calnexin)
- SP100 (SP100 nuclear body protein)
- STAT1 (signal transducer and activator of transcription 1)
- OASL (2'-5'-oligoadenylate synthetase like)
- ABL2 (ABL proto-oncogene 2, non-receptor tyrosine kinase)
- CUX1 (cut like homeobox 1)
- DST (dystonin)
- MACF1 (microtubule actin crosslinking factor 1)
- DGKG (diacylglycerol kinase gamma)
- EFNA5 (ephrin A5)
- CALR (calreticulin)
- CRIM1 (cysteine rich transmembrane BMP regulator 1)
- PRSS23 (serine protease 23)
- MAP4K4 (mitogen-activated protein kinase kinase kinase kinase 4)
- HNRNPA2B1 (heterogeneous nuclear ribonucleoprotein A2/B1)
- TNS3 (tensin 3)
- SH3KBP1 (SH3 domain containing kinase binding protein 1)
- BRIP1 (BRCA1 interacting DNA helicase 1)
- PLXNA2 (plexin A2)
- TENM3 (teneurin transmembrane protein 3)
- SRPK2 (SRSF protein kinase 2)
- SEMA5A (semaphorin 5A)
- SLC39A11 (solute carrier family 39 member 11)
- FSTL1 (follistatin like 1)
- IFI16 (interferon gamma inducible protein 16)
- ANKRD11 (ankyrin repeat domain 11)
- IL7R (interleukin 7 receptor)
- IFITM1 (interferon induced transmembrane protein 1)
- LOX (lysyl oxidase)
- ACTG1 (actin gamma 1)
- RRBP1 (ribosome binding protein 1)
- PCDH7 (protocadherin 7)
- SLC38A1 (solute carrier family 38 member 1)
- JAZF1 (JAZF zinc finger 1)
- B2M (beta-2-microglobulin)
- PKM (pyruvate kinase M1/2)
- SERPINE2 (serpin family E member 2)
- ENO1 (enolase 1)
- PARD3 (par-3 family cell polarity regulator)
- ISG15 (ISG15 ubiquitin like modifier)
- HS3ST3A1 (heparan sulfate-glucosamine 3-sulfotransferase 3A1)
- SORBS2 (sorbin and SH3 domain containing 2)
- CAVIN1 (caveolae associated protein 1)
- PTPN14 (protein tyrosine phosphatase non-receptor type 14)
- GFPT1 (glutamine--fructose-6-phosphate transaminase 1)
- FNDC3A (fibronectin type III domain containing 3A)
- LRRFIP1 (LRR binding FLII interacting protein 1)
- SLC38A2 (solute carrier family 38 member 2)
- ARHGEF10 (Rho guanine nucleotide exchange factor 10)
- TPM1 (tropomyosin 1)
- DIRAS3 (DIRAS family GTPase 3)
- RAD51B (RAD51 paralog B)
- RPS8 (ribosomal protein S8)
- PPP1R15A (protein phosphatase 1 regulatory subunit 15A)
- S100A10 (S100 calcium binding protein A10)
- GOLGB1 (golgin B1)
- NAV3 (neuron navigator 3)
- RPS6 (ribosomal protein S6)
- SYNE1 (spectrin repeat containing nuclear envelope protein 1)
- WARS1 (tryptophanyl-tRNA synthetase 1)
- MSI2 (musashi RNA binding protein 2)
- DDIT4 (DNA damage inducible transcript 4)
- UGGT2 (UDP-glucose glycoprotein glucosyltransferase 2)
